# GSE203408 0 V 3 CURCUMIN HUMAN

Organism: Homo sapiens
Source: Enrichr library RummaGEO DrugPerturbations 2025
Set type: genes differentially expressed after treatment with a drug or compound
Resource: https://rummageo.com/

Up-regulated or higher (107):
SRC, MMP9, PHGDH, PID1, SLC7A11, CHST15, ST3GAL1, ACSL4, PILRA, CHI3L1, S100A8, ANPEP, SEMA6B, CYP1B1, SCARF1, CSF2RA, NCF2, IL1R1, IER3, CD300E, TLN1, HCK, NDRG2, AMPD3, ATP13A3,
ASAP1, NIBAN2, COXFA4L3, BCAT1, FTH1, SLC43A2, CSF1, SGPP2, CYBB, GJB2, GK, CCL4L2, GPR68, LIF, G0S2, AHRR, S100A9, DUSP6, FCAR, MT1F, ATP8B4, TIMP1, CLEC4E, ADAMDEC1, ANKRD1,
SERPINE1, MT2A, SLC25A37, BASP1, SOD2, IRAK2, MARCKS, TNIP1, NCF1, SLC11A1, CCL4, FOSL2, MT1X, SLC1A2, SH3PXD2B, BMAL2, FNDC3B, SLAMF7, KYNU, MT1H, CCL3, TLR2, VNN1, CLEC5A, CDPF1,
PLAUR, ADGRE3, IL3RA, TBC1D9, NRP1, MXD1, DMXL2, CRIM1, MT1G, CXCL2, NFKBIA, APLP2, CSF2RB, SLC16A6, AKR1B1, CD44, MT1E, EPB41L3, TNFAIP6, CTSH, SSPN, SLC39A8, MMP14, C3, ABL2,
CD93, GAPDH, PIK3AP1, AK4, CCL3L1, NDUFA2, HIF1A

Down-regulated or lower (104):
- SLC8A1 (solute carrier family 8 member A1)
- FGL2 (fibrinogen like 2)
- DHRS9 (dehydrogenase/reductase 9)
- NCEH1 (neutral cholesterol ester hydrolase 1)
- HS3ST2 (heparan sulfate-glucosamine 3-sulfotransferase 2)
- SCGB1D1 (secretoglobin family 1D member 1)
- MSR1 (macrophage scavenger receptor 1)
- C1QB (complement C1q B chain)
- FCGR3B (Fc gamma receptor IIIb)
- CD9 (CD9 molecule)
- EEF2 (eukaryotic translation elongation factor 2)
- RPL3 (ribosomal protein L3)
- RPS8 (ribosomal protein S8)
- RPL8 (ribosomal protein L8)
- ZFY (zinc finger protein Y-linked)
- CEBPA (CCAAT enhancer binding protein alpha)
- CPVL (carboxypeptidase vitellogenic like)
- RPL35A (ribosomal protein L35a)
- HLA-DMB (major histocompatibility complex, class II, DM beta)
- PCDHGA5 (protocadherin gamma subfamily A, 5)
- RPL13A (ribosomal protein L13a)
- EEF1A1 (eukaryotic translation elongation factor 1 alpha 1)
- RPL35 (ribosomal protein L35)
- RPL18A (ribosomal protein L18a)
- TPT1 (tumor protein, translationally-controlled 1)
- TIMP3 (TIMP metallopeptidase inhibitor 3)
- RPS4Y1 (ribosomal protein S4 Y-linked 1)
- RMDN3 (regulator of microtubule dynamics 3)
- CXXC1 (CXXC finger protein 1)
- HLA-DRB1 (major histocompatibility complex, class II, DR beta 1)
- RPS6 (ribosomal protein S6)
- HLA-C (major histocompatibility complex, class I, C)
- SCCPDH (saccharopine dehydrogenase (putative))
- RPS7 (ribosomal protein S7)
- HLA-B (major histocompatibility complex, class I, B)
- CTSC (cathepsin C)
- HLA-DRA (major histocompatibility complex, class II, DR alpha)
- KCNJ5 (potassium inwardly rectifying channel subfamily J member 5)
- ABCG2 (ATP binding cassette subfamily G member 2 (JR blood group))
- DST (dystonin)
- MRPL13 (mitochondrial ribosomal protein L13)
- GPR34 (G protein-coupled receptor 34)
- TREM2 (triggering receptor expressed on myeloid cells 2)
- RPLP2 (ribosomal protein lateral stalk subunit P2)
- DDX3Y (DEAD-box helicase 3 Y-linked)
- HLA-DRB3 (major histocompatibility complex, class II, DR beta 3)
- HBA1 (hemoglobin subunit alpha 1)
- FABP4 (fatty acid binding protein 4)
- RPS4X (ribosomal protein S4 X-linked)
- HLA-DPA1 (major histocompatibility complex, class II, DP alpha 1)
- HLA-DRB5 (major histocompatibility complex, class II, DR beta 5)
- ACP5 (acid phosphatase 5, tartrate resistant)
- HBB (hemoglobin subunit beta)
- RPS3 (ribosomal protein S3)
- RACK1 (receptor for activated C kinase 1)
- CD47 (CD47 molecule)
- PDE3A (phosphodiesterase 3A)
- RPS2 (ribosomal protein S2)
- CXCL10 (C-X-C motif chemokine ligand 10)
- MNDA (myeloid cell nuclear differentiation antigen)
- TNFRSF21 (TNF receptor superfamily member 21)
- RPL4 (ribosomal protein L4)
- RPS3A (ribosomal protein S3A)
- UTY (ubiquitously transcribed tetratricopeptide repeat containing, Y-linked)
- CST3 (cystatin C)
- APOE (apolipoprotein E)
- RPL21 (ribosomal protein L21)
- HLA-A (major histocompatibility complex, class I, A)
- RPS18 (ribosomal protein S18)
- EIF1AY (eukaryotic translation initiation factor 1A Y-linked)
- RPL9 (ribosomal protein L9)
- RPL19 (ribosomal protein L19)
- RGS18 (regulator of G protein signaling 18)
- SUCNR1 (succinate receptor 1)
- RPSA (ribosomal protein SA)
- RPS20 (ribosomal protein S20)
- CD52 (CD52 molecule)
- LTA4H (leukotriene A4 hydrolase)
- RPL7A (ribosomal protein L7a)
- GPNMB (glycoprotein nmb)
- RPS11 (ribosomal protein S11)
- LGALS3 (galectin 3)
- RPS17 (ribosomal protein S17)
- ALDH1A1 (aldehyde dehydrogenase 1 family member A1)
- USP9Y (ubiquitin specific peptidase 9 Y-linked)
- PIKFYVE (phosphoinositide kinase, FYVE-type zinc finger containing)
- RPL15 (ribosomal protein L15)
- CALHM6 (calcium homeostasis modulator family member 6)
- B3GNT2 (UDP-GlcNAc:betaGal beta-1,3-N-acetylglucosaminyltransferase 2)
- SPG7 (SPG7 matrix AAA peptidase subunit, paraplegin)
- RPS10 (ribosomal protein S10)
- KDM5D (lysine demethylase 5D)
- RPLP0 (ribosomal protein lateral stalk subunit P0)
- PPT1 (palmitoyl-protein thioesterase 1)
- GCHFR (GTP cyclohydrolase I feedback regulator)
- EEF1G (eukaryotic translation elongation factor 1 gamma)
- SBDS (SBDS ribosome maturation factor)
- CD36 (CD36 molecule (CD36 blood group))
- FABP5 (fatty acid binding protein 5)
- CXCL9 (C-X-C motif chemokine ligand 9)
- DNASE2 (deoxyribonuclease 2, lysosomal)
- SCARB2 (scavenger receptor class B member 2)
- APOC1 (apolipoprotein C1)
- FCGR1A (Fc gamma receptor Ia)

Study: GSE203408
